Organism: Homo sapiens
Source: Enrichr library LINCS L1000 Chem Pert
Set type: genes differentially expressed after treatment with a drug or compound
Resource: https://clue.io/

Up-regulated or higher (60):
- ABCF2 (ATP binding cassette subfamily F member 2)
- ADAMTS7 (ADAM metallopeptidase with thrombospondin type 1 motif 7)
- ADRA1A (adrenoceptor alpha 1A)
- AKR1B1 (aldo-keto reductase family 1 member B)
- APOE (apolipoprotein E)
- ASRGL1 (asparaginase and isoaspartyl peptidase 1)
- ATP2A3 (ATPase sarcoplasmic/endoplasmic reticulum Ca2+ transporting 3)
- AURKA (aurora kinase A)
- BAIAP2 (BAR/IMD domain containing adaptor protein 2)
- BCL7C (BAF chromatin remodeling complex subunit BCL7C)
- BTF3P11 (basic transcription factor 3 pseudogene 11)
- C11orf71 (chromosome 11 open reading frame 71)
- C1orf116 (chromosome 1 open reading frame 116)
- C2CD5 (C2 calcium dependent domain containing 5)
- CA3 (carbonic anhydrase 3)
- CALU (calumenin)
- CAP2 (cyclase associated actin cytoskeleton regulatory protein 2)
- CCDC177 (coiled-coil domain containing 177)
- CCND2 (cyclin D2)
- CDH3 (cadherin 3)
- CDHR1 (cadherin related family member 1)
- CEP104 (centrosomal protein 104)
- CHMP4A (charged multivesicular body protein 4A)
- COLEC12 (collectin subfamily member 12)
- COLQ (collagen like tail subunit of asymmetric acetylcholinesterase)
- DDB2 (damage specific DNA binding protein 2)
- DTNA (dystrobrevin alpha)
- DYNLT3 (dynein light chain Tctex-type 3)
- EI24 (EI24 autophagy associated transmembrane protein)
- ELF5 (E74 like ETS transcription factor 5)
- FOXC2 (forkhead box C2)
- FUT1 (fucosyltransferase 1 (H blood group))
- GNL3L (G protein nucleolar 3 like)
- H2BC4 (H2B clustered histone 4)
- HAVCR1 (hepatitis A virus cellular receptor 1)
- IGHM (immunoglobulin heavy constant mu)
- IL16 (interleukin 16)
- INKA2 (inka box actin regulator 2)
- JPT2 (Jupiter microtubule associated homolog 2)
- LAMB4 (laminin subunit beta 4)
- MAB21L1 (mab-21 like 1)
- MPC2 (mitochondrial pyruvate carrier 2)
- NABP1 (nucleic acid binding protein 1)
- NR1H2 (nuclear receptor subfamily 1 group H member 2)
- ODR4 (odr-4 GPCR localization factor homolog)
- OPRM1 (opioid receptor mu 1)
- P4HA2 (prolyl 4-hydroxylase subunit alpha 2)
- PPP1R14B (protein phosphatase 1 regulatory inhibitor subunit 14B)
- PRCP (prolylcarboxypeptidase)
- PTK2B (protein tyrosine kinase 2 beta)
- RAD50 (RAD50 double strand break repair protein)
- RBKS (ribokinase)
- SLC26A1 (solute carrier family 26 member 1)
- SLC27A3 (solute carrier family 27 member 3)
- SZRD1 (SUZ RNA binding domain containing 1)
- TAF1A (TATA-box binding protein associated factor, RNA polymerase I subunit A)
- TAFAZZIN (tafazzin, phospholipid-lysophospholipid transacylase)
- TMT1A (thiol methyltransferase 1A)
- UBQLN2 (ubiquilin 2)
- UGCG (UDP-glucose ceramide glucosyltransferase)

Down-regulated or lower (93):
- ACRV1 (acrosomal vesicle protein 1)
- ACTB (actin beta)
- ADCY2 (adenylate cyclase 2)
- AKAP6 (A-kinase anchoring protein 6)
- AKTIP (AKT interacting protein)
- AMD1 (adenosylmethionine decarboxylase 1)
- ANO10 (anoctamin 10)
- APPBP2 (amyloid beta precursor protein binding protein 2)
- ARHGAP22 (Rho GTPase activating protein 22)
- ATP5MJ (ATP synthase membrane subunit j)
- ATP6V0A1 (ATPase H+ transporting V0 subunit a1)
- ATP8B4 (ATPase phospholipid transporting 8B4 (putative))
- BBLN (bublin coiled coil protein)
- BLK (BLK proto-oncogene, Src family tyrosine kinase)
- CACNB1 (calcium voltage-gated channel auxiliary subunit beta 1)
- CASKIN2 (CASK interacting protein 2)
- CDC16 (cell division cycle 16)
- CDKL5 (cyclin dependent kinase like 5)
- CES3 (carboxylesterase 3)
- CGREF1 (cell growth regulator with EF-hand domain 1)
- CHL1 (cell adhesion molecule L1 like)
- CLEC5A (C-type lectin domain containing 5A)
- CLN3 (CLN3 lysosomal/endosomal transmembrane protein, battenin)
- CNOT3 (CCR4-NOT transcription complex subunit 3)
- CNOT8 (CCR4-NOT transcription complex subunit 8)
- CNTLN (centlein)
- COA1 (cytochrome c oxidase assembly factor 1)
- COL4A6 (collagen type IV alpha 6 chain)
- COL5A1 (collagen type V alpha 1 chain)
- CRB1 (crumbs cell polarity complex component 1)
- CSGALNACT2 (chondroitin sulfate N-acetylgalactosaminyltransferase 2)
- CYP1A1 (cytochrome P450 family 1 subfamily A member 1)
- DCK (deoxycytidine kinase)
- DEGS1 (delta 4-desaturase, sphingolipid 1)
- DHX9 (DExH-box helicase 9)
- DLD (dihydrolipoamide dehydrogenase)
- DUSP3 (dual specificity phosphatase 3)
- EBP (EBP cholestenol delta-isomerase)
- EGFR (epidermal growth factor receptor)
- EID1 (EP300 interacting inhibitor of differentiation 1)
- ELMO1 (engulfment and cell motility 1)
- EPB41L1 (erythrocyte membrane protein band 4.1 like 1)
- ERN1 (endoplasmic reticulum to nucleus signaling 1)
- FBXW4P1 (F-box and WD repeat domain containing 4 pseudogene 1)
- FERMT2 (FERM domain containing kindlin 2)
- FMO2 (flavin containing dimethylaniline monoxygenase 2)
- FOLH1 (folate hydrolase 1)
- FUBP1 (far upstream element binding protein 1)
- FXYD3 (FXYD domain containing ion transport regulator 3)
- GABBR1 (gamma-aminobutyric acid type B receptor subunit 1)
- GCAT (glycine C-acetyltransferase)
- GFI1B (growth factor independent 1B transcriptional repressor)
- GK (glycerol kinase)
- GM2A (ganglioside GM2 activator)
- GPATCH3 (G-patch domain containing 3)
- GPLD1 (glycosylphosphatidylinositol specific phospholipase D1)
- H2AC8 (H2A clustered histone 8)
- H2BC5 (H2B clustered histone 5)
- HAX1 (HCLS1 associated protein X-1)
- HES1 (hes family bHLH transcription factor 1)
- HFE (homeostatic iron regulator)
- IFI44L (interferon induced protein 44 like)
- IGF2R (insulin like growth factor 2 receptor)
- IGFALS (insulin like growth factor binding protein acid labile subunit)
- IL22RA1 (interleukin 22 receptor subunit alpha 1)
- KCNN2 (potassium calcium-activated channel subfamily N member 2)
- KIFBP (kinesin family binding protein)
- LAGE3 (L antigen family member 3)
- LARP1 (La ribonucleoprotein 1, translational regulator)
- LINC00339 (long independently transcribed non-coding RNA 339)
- LRRC41 (leucine rich repeat containing 41)
- LSR (lipolysis stimulated lipoprotein receptor)
- MTNR1B (melatonin receptor 1B)
- MYL9 (myosin light chain 9)
- NDUFS3 (NADH:ubiquinone oxidoreductase core subunit S3)
- NENF (neudesin neurotrophic factor)
- NPRL3 (NPR3 like, GATOR1 complex subunit)
- NRXN2 (neurexin 2)
- PEBP1 (phosphatidylethanolamine binding protein 1)
- PGGHG (protein-glucosylgalactosylhydroxylysine glucosidase)
- PHC1 (polyhomeotic homolog 1)
- POU4F2 (POU class 4 homeobox 2)
- POU4F3 (POU class 4 homeobox 3)
- PSME2 (proteasome activator subunit 2)
- RADX (RPA1 related single stranded DNA binding protein, X-linked)
- RPL23AP7 (ribosomal protein L23a pseudogene 7)
- RUVBL1 (RuvB like AAA ATPase 1)
- SACK1E (scaffolding CK1 anchoring protein E)
- TCF20 (transcription factor 20)
- TM9SF3 (transmembrane 9 superfamily member 3)
- WASF3 (WASP family member 3)
- ZC2HC1C (zinc finger C2HC-type containing 1C)
- ZNF132 (zinc finger protein 132)

Gene list: CPC006 A375 24H-BRD-K08316444-0.63
